Organism: Homo sapiens
Source: Harmonizome dataset Tahoe Therapeutics Tahoe 100M Perturbation Atlas
Set type: drug perturbation
Association: gene-drug perturbation associations by differential expression of gene following drug perturbation
Measurement: gene expression by RNA-seq

Increased expression (100):
KCNMA1, SOD2, AHNAK, FBN1, BHLHE40, SCD, SQSTM1, FTH1, GBE1, ZFP36L1, TRIO, GOLGA4, MBNL2, FTL, HSP90AB1, MDM2, INSIG1, SLC5A3, CYLD, ANKRD10, MEIS2, CANX, DST, GULP1, CD109,
PTMA, TTC3, SERPINE2, SLC39A14, SLC8A1, RND3, USP9X, FNIP1, MSI2, C1D, ZMIZ1, TNIP1, DDR2, ERO1A, TNFRSF10B, MMP12, ARHGEF10, YWHAG, LOXL2, PPP1R15A, HILPDA, ENO1, AKT3, MMAB, NAMPT,
ADM, POLR2A, SRRM2, MIMS1, RABGEF1, TNFAIP2, GDF15, RPL35A, HSPB1, COL7A1, GASK1B, DYRK1A, CCNL1, ENO2, RNF169, IRF1, GOLGA2, NR1D2, ARL15, WDR43, PPIA, TOX, WTAP, KDM3A, PIK3C2A,
NT5C2, LINGO2, NR3C2, RPS6, GBP2, RNMT, OGA, DDIT4, NEFL, CDPF1, EPS8, AUTS2, PCGF5, FBXL7, TNS3, RAB18, RAB1A, KIFAP3, BRD4, MYOF, TRA2A, MAML2, HIBADH, FMNL2, MRPS6

Decreased expression (100):
- PLAT (plasminogen activator, tissue type)
- DCBLD2 (discoidin, CUB and LCCL domain containing 2)
- MT2A (metallothionein 2A)
- AKAP12 (A-kinase anchoring protein 12)
- GAPDH (glyceraldehyde-3-phosphate dehydrogenase)
- VIM (vimentin)
- LOX (lysyl oxidase)
- SERPINE1 (serpin family E member 1)
- CD44 (CD44 molecule (IN blood group))
- ERRFI1 (ERBB receptor feedback inhibitor 1)
- NDRG1 (N-myc downstream regulated 1)
- ITGA2 (integrin subunit alpha 2)
- NAV1 (neuron navigator 1)
- TMSB10 (thymosin beta 10)
- SIPA1L3 (signal induced proliferation associated 1 like 3)
- STC1 (stanniocalcin 1)
- PODXL (podocalyxin like)
- MAP1B (microtubule associated protein 1B)
- FLNB (filamin B)
- RUNX1 (RUNX family transcription factor 1)
- MYADM (myeloid associated differentiation marker)
- S100A10 (S100 calcium binding protein A10)
- ADAMTS6 (ADAM metallopeptidase with thrombospondin type 1 motif 6)
- MT1X (metallothionein 1X)
- SVIL (supervillin)
- ELL2 (elongation factor for RNA polymerase II 2)
- PLOD2 (procollagen-lysine,2-oxoglutarate 5-dioxygenase 2)
- UAP1 (UDP-N-acetylglucosamine pyrophosphorylase 1)
- WWTR1 (WW domain containing transcription regulator 1)
- GLIS3 (GLIS family zinc finger 3)
- PBX3 (PBX homeobox 3)
- PTPN14 (protein tyrosine phosphatase non-receptor type 14)
- TMSB4X (thymosin beta 4 X-linked)
- HIVEP3 (HIVEP zinc finger 3)
- NUCKS1 (nuclear casein kinase and cyclin dependent kinase substrate 1)
- KLF7 (KLF transcription factor 7)
- PPFIBP1 (PPFIB scaffold protein 1)
- ITGB1 (integrin subunit beta 1)
- SPARC (secreted protein acidic and cysteine rich)
- TAGLN2 (transgelin 2)
- CALM1 (calmodulin 1)
- FN1 (fibronectin 1)
- EFNA5 (ephrin A5)
- PRSS23 (serine protease 23)
- ACTR2 (actin related protein 2)
- LAMC1 (laminin subunit gamma 1)
- STAT1 (signal transducer and activator of transcription 1)
- COL5A2 (collagen type V alpha 2 chain)
- CD99 (CD99 molecule (Xg blood group))
- SH3KBP1 (SH3 domain containing kinase binding protein 1)
- CTSB (cathepsin B)
- PITPNC1 (phosphatidylinositol transfer protein cytoplasmic 1)
- OSMR (oncostatin M receptor)
- MYO9B (myosin IXB)
- ITGA3 (integrin subunit alpha 3)
- SPTBN1 (spectrin beta, non-erythrocytic 1)
- COL5A1 (collagen type V alpha 1 chain)
- CALM2 (calmodulin 2)
- RASA2 (RAS p21 protein activator 2)
- NAV2 (neuron navigator 2)
- SP3 (Sp3 transcription factor)
- SPATS2L (spermatogenesis associated serine rich 2 like)
- CLTC (clathrin heavy chain)
- IGF2BP3 (insulin like growth factor 2 mRNA binding protein 3)
- P4HA1 (prolyl 4-hydroxylase subunit alpha 1)
- MTSS1 (MTSS I-BAR domain containing 1)
- SMYD3 (SET and MYND domain containing 3)
- FSTL1 (follistatin like 1)
- ANXA2 (annexin A2)
- GNB4 (G protein subunit beta 4)
- SEPTIN7 (septin 7)
- NHS (NHS actin remodeling regulator)
- DOCK5 (dedicator of cytokinesis 5)
- CEP170 (centrosomal protein 170)
- ASPM (assembly factor for spindle microtubules)
- TEAD1 (TEA domain transcription factor 1)
- NT5E (5'-nucleotidase ecto)
- DNMBP (dynamin binding protein)
- ABTB3 (ankyrin repeat and BTB domain containing 3)
- CYTH3 (cytohesin 3)
- ERC2 (ELKS/RAB6-interacting/CAST family member 2)
- BPTF (bromodomain PHD finger transcription factor)
- DGKG (diacylglycerol kinase gamma)
- TUBB4B (tubulin beta 4B class IVb)
- HIP1 (huntingtin interacting protein 1)
- PSD3 (pleckstrin and Sec7 domain containing 3)
- MAP4K4 (mitogen-activated protein kinase kinase kinase kinase 4)
- SEPTIN9 (septin 9)
- COL4A2 (collagen type IV alpha 2 chain)
- LOC112694756 (uncharaterized LOC112694756)
- BNIP3L (BCL2 interacting protein 3 like)
- DPYSL2 (dihydropyrimidinase like 2)
- MPZL1 (myelin protein zero like 1)
- MSN (moesin)
- MPRIP (myosin phosphatase Rho interacting protein)
- TFPI (tissue factor pathway inhibitor)
- ANLN (anillin, actin binding protein)
- KCNQ5 (potassium voltage-gated channel subfamily Q member 5)
- MAP4 (microtubule associated protein 4)
- GFPT2 (glutamine--fructose-6-phosphate transaminase 2)

Gene list: Sulfatinib_A-172
Sulfatinib perturbation in A-172 cell line (Tahoe Therapeutics)
